Organism: Homo sapiens
Source: Enrichr library HDSigDB Human 2021
Set type: gene signatures collected for Huntington's disease research
Resource: https://www.hdinhd.org/

Genes (1394):
AACS, AAK1, AAR2, ABCA2, ABCA3, ABCA9, ABCB10, ABCC5, ABHD2, ABL1, ABL2, ABLIM1, ABRAXAS1, ABTB2, ACACA, ACKR3, ACLY, ACO1, ACOT1, ACOT2, ACOX1, ACTL6A, ACTR1B, ACY3, ADAM17,
ADAM8, ADCY9, ADD3, ADGRL3, ADNP, ADNP2, AFDN, AFF1, AFF4, AGL, AGO1, AGO2, AHCTF1, AHCY, AHNAK, AHSA2P, AKAP11, AKAP12, AKAP13, AKR1B10, AKR1B15, AKR1E2, ALDH3A2, ALG1, ALG1L2,
ALMS1, ALS2, AMMECR1, AMOT, ANAPC1, ANGPTL6, ANKHD1, ANKHD1-EIF4EBP3, ANKIB1, ANKRD52, ANKS1A, ANLN, ANO1, ANO6, ANP32A, ANP32CP, ANP32D, ANTXR2, AP1B1, AP2A2, AP2B1, AP3D1, AP4E1, APC, APRT,
AQR, ARCN1, ARFGAP2, ARFGEF2, ARHGAP1, ARHGAP19, ARHGAP21, ARHGAP23, ARHGAP28, ARHGAP31, ARHGAP35, ARHGEF11, ARHGEF12, ARHGEF17, ARHGEF18, ARHGEF40, ARID1A, ARL2, ARL3, ARMH3, ARNT, ARNT2, ARRB1, ARRDC4, ARSB,
ASAP2, ASCC1, ASCC2, ASH1L, ASPM, ASPNAT, ASS1, ASXL1, ASXL2, ATF3, ATG13, ATG14, ATG16L1, ATG2A, ATG2B, ATL3, ATM, ATP11A, ATP13A3, ATP2A2, ATP5F1C, ATP6V0A1, ATP6V0A2, ATP6V1A, ATP7A,
ATP8B2, ATP9B, ATRN, ATXN1L, AURKAIP1, AXIN1, B2M, B4GALT4, BABAM2, BACH1, BAG6, BAHCC1, BANF1, BAZ1B, BAZ2A, BBS9, BCAS3, BCKDHB, BCL2L13, BCOR, BCORL1, BCR, BDP1, BICD2, BID,
BIRC6, BLVRB, BNC2, BNIP1, BORCS8, BPTF, BRD2, BRD3OS, BTBD7, BTF3, BUB1B, C1R, C2CD3, CABIN1, CACHD1, CACUL1, CAD, CAMK1D, CAMK2N2, CAMSAP1, CAMSAP2, CAND1, CAP1, CAPN10, CAPRIN1,
CASC3, CASKIN2, CASP9, CASTOR2, CASTOR3P, CAVIN3, CBL, CBX5, CCDC186, CCDC191, CCDC34, CCDC93, CCNI, CCNJ, CCNY, CCT4, CD302, CD320, CD59, CD81, CDAN1, CDC16, CDC26, CDC42BPA, CDK12,
CDK13, CDON, CDS2, CDSN, CELF1, CELF4, CELSR2, CEMIP2, CENPV, CEP104, CEP170, CEP350, CERT1, CHAC1, CHCHD4, CHCHD6, CHD3, CHD4, CHD8, CHD9, CHERP, CHMP2A, CHMP4C, CHTF8, CIC,
CISD3, CKAP5, CKLF, CLASP1, CLCN5, CLEC16A, CLINT1, CLIP1, CLN6, CLTC, CMIP, CMSS1, CMTM4, CNIH2, CNOT1, CNPY2, COA3, COG3, COMMD3, COMMD6, COPA, COPG1, COPG2, CPD, CPLANE1,
CPNE1, CPQ, CPSF1, CPT1A, CREB3L2, CRKL, CRY2, CRYBG1, CRYZL1, CSNK1E, CTDSP2, CTIF, CTNNB1, CTNND1, CTR9, CTSL, CTSO, CTSV, CTTN, CUTC, CYB5B, CYB5D1, CYFIP1, CYTH3, DAG1,
DCAF1, DCAF7, DCPS, DCTPP1, DDB1, DDHD2, DDI2, DDR2, DDX19A, DDX19B, DDX23, DDX46, DDX50, DDX6, DENND4C, DEPDC5, DERPC, DFFA, DGCR2, DGCR8, DHX30, DHX9, DIAPH1, DICER1, DIDO1,
DIP2A, DIP2B, DLG5, DLST, DNAJC13, DNAJC16, DNAJC3, DNAJC5, DNAJC9, DNAL4, DNM2, DNMBP, DNMT1, DOCK1, DOCK5, DOCK9, DOP1A, DOT1L, DROSHA, DSP, DST, DSTYK, DTD1, DTD2, DUSP11,
DYNC1H1, DYNC2H1, DYNC2LI1, DYNLT2B, DYSF, E2F7, EAF1, EBAG9, EBPL, ECH1, ECI2, ECM1, EDC4, EDEM3, EEF1AKMT4, EEF1B2, EEF1G, EEF2KMT, EFR3A, EFTUD2, EGFL7, EIF2AK1, EIF2AK3, EIF3E, EIF3F,
EIF3H, EIF3J, EIF4EBP2, EIF4G1, ELAC2, ELK3, ELOVL6, ELP1, EME2, EML4, EML6, EMP3, ENO3, EOLA1, EOLA2, EP300, EP400, EPB41L2, EPG5, EPS8, ERC1, ERC2, ERCC3, ERGIC3, ESCO1,
ESD, ESPL1, ETS1, ETV3, ETV6, EXOC3, EXOC6B, EXOSC10, EXTL1, F8, FAF2, FAHD1, FAM120C, FAM13B, FAM168B, FAM217B, FAM229B, FAM76A, FAM86B1, FAM86B2, FAM91A1, FAN1, FANCM, FAR2, FARP1,
FARP2, FASN, FAU, FAXC, FBN1, FBN2, FBXL18, FBXO10, FBXO24, FBXO7, FBXW8, FETUB, FEZ1, FHIP2A, FKBP15, FLCN, FLII, FLNA, FLNB, FLNC, FNDC3B, FOXK1, FOXK2, FRYL, FTH1,
FUBP3, FUS, FXYD5, FZD5, FZD6, G6PC3, GABPA, GABPB2, GAK, GALC, GALNT4, GALNT7, GANAB, GAPVD1, GARRE1, GAS5, GBE1, GBF1, GCC1, GCN1, GDF15, GGA2, GGNBP2, GIGYF2, GKAP1,
GLE1, GLI3, GLT8D1, GLT8D2, GLYR1, GMFB, GOLM1, GON4L, GOSR1, GOSR2, GPALPP1, GPAM, GPD1L, GPD2, GPR107, GSDME, GSE1, GSK3B, GSTM1, GSTM2, GSTM3, GSTM5, GSTP1, GTF2I, GTF3C2,
GTF3C4, GUSB, GXYLT1, GXYLT2, HAPLN4, HAUS1, HCFC1, HDLBP, HEATR5B, HECTD1, HECTD3, HECTD4, HEMK1, HERC1, HERC2, HIBADH, HIBCH, HIF1AN, HIP1, HIPK1, HIPK2, HIVEP1, HJURP, HLA-DMB, HMBOX1,
HMGA1, HMGCR, HMGN3, HMGXB3, HNRNPA1, HNRNPA1L2, HNRNPA1L3, HNRNPA3, HPF1, HSCB, HSD17B10, HSPA8, HSPB6, HSPE1, HSPG2, HTT, HUWE1, IBTK, ICMT, IFFO2, IFNAR2, IFT122, IFT25, IFT57, IFT81,
IGBP1, IGBP1C, IGF2BP3, IGF2R, IGFBP7, IGHMBP2, IGIP, IL17RD, IL1RN, ILF3, IMP4, ING2, INO80B, INPPL1, INSYN1, INTS14, INTS3, IPO9, IQGAP1, IQGAP3, IRGQ, IRS1, ITPR3, ITPRIPL2, ITSN1,
ITSN2, JADE2, JMJD1C, JMJD8, JMY, KANK1, KAT6A, KAT8, KCNAB3, KCNN4, KCNQ1OT1, KCTD10, KCTD20, KDM2A, KDM3A, KDM3B, KDM5C, KDM5D, KDSR, KIAA0232, KIAA1671, KIDINS220, KIF13B, KIF14, KIF1B,
KIF24, KIF3B, KIF3C, KIF4A, KIF4B, KIF5B, KIRREL1, KIZ, KLF10, KLF11, KLF13, KLHDC10, KLHL11, KLHL18, KLHL20, KNL1, KNTC1, KPNA1, KPNA6, KPNB1, KRCC1, KRTCAP2, KXD1, L3MBTL2, LANCL3,
LARP4, LCK, LCOR, LDHB, LDLR, LIG3, LIG4, LIMCH1, LIN54, LIPA, LLPH, LMAN2, LMBRD2, LMNB2, LMO4, LMTK2, LOXL4, LPGAT1, LPIN1, LRBA, LRCH3, LRP1, LRP6, LRPPRC, LRRK1,
LRRK2, LTN1, LUC7L3, LUZP1, LYPLAL1, LYRM2, LYST, MACF1, MADD, MALAT1, MALSU1, MAML1, MAN1A2, MAN1B1, MAP1A, MAP3K3, MAP3K4, MAP3K7, MAP4K4, MAPK14, MAPK6, MAPKAP1, MAST2, MAST4, MBD1,
MBNL3, MBTPS1, MCM2, MCM3AP, MCM5, MCM9, MCUB, ME2, MED12, MED13, MED13L, MED14, MED17, MED22, MEF2D, METTL26, METTL9, MFAP3, MFN2, MGAT3, MGLL, MGST2, MIDEAS, MIEF1, MIF4GD,
MIMS1, MINK1, MKRN2, MLEC, MLST8, MLXIP, MMAB, MMP19, MON1B, MON2, MORF4L1, MPDZ, MPHOSPH8, MRFAP1, MRFAP1L1, MRPL14, MRPL27, MRPL30, MRPL40, MRPL53, MRPL57, MRPS15, MRPS16, MRPS35, MRS2,
MRTFB, MTA2, MTCL1, MTCL2, MTERF1, MTERF4, MTFR1L, MTHFS, MTMR1, MTMR12, MTMR3, MTMR4, MTMR9, MTOR, MTRES1, MXI1, MYH10, MYO10, MYO18A, MYO1C, MYO1E, MYO5A, MYO9B, MYOF, NAA10,
NAAA, NACA, NAGA, NAGPA, NAT9, NATD1, NBAS, NBEA, NCAPD2, NCAPD3, NCAPG2, NCBP1, NCKAP1, NCOA2, NCOA3, NCOA5, NCOA6, NCOR2, NDE1, NDST1, NEK9, NEMP1, NENF, NEO1, NFKB1,
NFRKB, NFU1, NHLRC2, NIBAN2, NIPBL, NIT2, NME1-NME2, NME2, NME2P1, NME4, NNT, NOAZFP, NOL10, NOL9, NOPCHAP1, NOTCH2, NPAT, NPDC1, NPLOC4, NR2C2, NRADDP, NRF1, NRM, NSA2, NSD2,
NSF, NSRP1, NT5DC3, NTAN1, NTHL1, NUCB2, NUDCD3, NUDT18, NUDT9, NUMB, NUP107, NUP133, NUP153, NUP160, NUP188, NUP205, NUP214, NUP50, NUP98, NVL, NYAP1, NYNRIN, OGFOD1, OLA1, OLFM1,
OPA1, OSBP, OSBPL11, OSBPL2, OTUD7B, OXA1L, OXLD1, OXNAD1, OXSR1, PABPC1, PABPC3, PABPC4, PACS2, PAK2, PALM2AKAP2, PANK3, PAOX, PARD3, PARP11, PARVA, PAXIP1, PBX2, PCDH19, PCDHGB7, PCDHGC3,
PCDHGC4, PCK2, PCNT, PCSK7, PCYT1A, PCYT1B, PDCD6IP, PDGFA, PDP2, PDPK1, PDPK2P, PDPR, PDS5B, PDXDC1, PDXDC2P, PEAK1, PEMT, PEX13, PEX26, PGAP2, PGGT1B, PGLS, PHACTR4, PHAX, PHC3,
PHF3, PHF8, PHLDB1, PHPT1, PHRF1, PHYH, PI4KA, PIGP, PIK3C2A, PIK3C3, PIK3CB, PIK3R3, PIK3R4, PIP4K2B, PIP5K1C, PIR, PITPNB, PITRM1, PKD1, PKN2, PKP4, PLAAT3, PLEC, PLEKHH2, PLXNA2,
PLXNB2, PMM2, PMPCA, POC1B-GALNT4, POLA1, POLD4, POLE, POLR1A, POLR2A, POLR3A, POLR3B, POT1, POU2F1, PPAT, PPFIA1, PPFIBP1, PPIB, PPIC, PPIG, PPM1F, PPM1L, PPP1R13B, PPP2R1B, PPP4R1, PPP6R3,
PPTC7, PRDM2, PRDM4, PRDX3, PRDX6, PRKRA, PRKX, PRKY, PRL, PRPF19, PRPF4, PRPF8, PRPSAP2, PRR14L, PRRC2A, PRRC2B, PRRC2C, PRRG4, PRXL2A, PSMD2, PSME3, PSME4, PSMG4, PTAR1, PTBP1,
PTCD1, PTGES3L, PTP4A3, PTPN1, PTPN11, PTPN14, PTPN21, PTPRD, PTPRF, PYCR1, RAB11FIP3, RAB18, RAB31, RAB3GAP1, RAB3GAP2, RAB43, RAB6B, RABGAP1, RACK1, RAD51C, RAD54L2, RAD9B, RAF1, RALA, RALGAPB,
RAMP3, RANBP10, RAPGEF1, RAPGEF2, RAPGEF6, RASAL2, RBM15B, RBM41, RBM45, RBSN, RC3H1, RCN2, REEP3, RFC1, RGP1, RGS10, RHOF, RIC1, RILPL1, RING1, RIPK1, RIPK2, RMND5A, RNASE4, RNF10,
RNF130, RNF216, RNF220, RNF4, RNF40, RP9, RPA1, RPAP1, RPL10A, RPL14, RPL15, RPL17, RPL18, RPL19, RPL21, RPL22, RPL23, RPL23A, RPL24, RPL27A, RPL28, RPL29, RPL32, RPL36, RPL36A,
RPL36AL, RPL37, RPL4, RPL7A, RPL9, RPLP0, RPLP0P6, RPLP2, RPRD2, RPS10, RPS13, RPS14, RPS15, RPS15A, RPS16, RPS17, RPS18, RPS19, RPS20, RPS23, RPS25, RPS26, RPS26P11, RPS28, RPS4X,
RPS5, RPS6, RPS8, RPSA, RPSA2, RPTOR, RRM1, RRN3, RRN3P2, RSPH3, RTRAF, RTTN, RUBCN, RXRA, SAMD4A, SBF1, SBNO1, SCAF8, SDF2, SDF2L1, SEC11C, SEC14L1, SEC16A, SEC23B, SEC23IP,
SEC24B, SEC24C, SEC24D, SEC31A, SECISBP2L, SEL1L, SELENOM, SENP1, SEPTIN11, SEPTIN6, SERPINB6, SERPINC1, SERPINF1, SETD1A, SETD1B, SETD7, SETX, SFSWAP, SGCD, SGCE, SGPL1, SH3GL1, SH3PXD2A, SH3RF1, SIK2,
SIPA1L3, SIVA1, SLAIN2, SLC11A2, SLC12A6, SLC20A1, SLC25A17, SLC25A28, SLC25A30, SLC25A4, SLC25A44, SLC35D2, SLC36A1, SLC36A4, SLC38A2, SLC39A9, SLC41A1, SLC44A2, SLC50A1, SLC60A1, SLC6A6, SLC7A11, SLF2, SLX4, SMAD3,
SMARCC1, SMCR8, SMG1, SMG5, SMG8, SMPD4, SMURF1, SNAP47, SNAPC5, SNHG5, SNHG6, SNRNP200, SNRNP27, SNTB2, SNU13, SNX15, SNX19, SNX21, SNX27, SNX29, SNX29P2, SNX30, SNX5, SNX9, SOS1,
SOS2, SPECC1, SPECC1L, SPEN, SPG11, SPINT2, SPRING1, SPTAN1, SPTBN1, SPTLC1, SQOR, SRCAP, SREBF2, SRPRA, SRRM2, SRRT, SRSF1, SRSF2, SSR4, SSU72, ST3GAL6, STAG1, STARD10, STARD4, STARD5,
STAT5A, STAT6, STC2, STK10, STK24, STK35, STK4, STON1, STON1-GTF2A1L, STRN, STT3B, STX17, SUCLG2, SUFU, SUPT6H, SVBP, SYNE1, SYNE2, SYNE3, SYNGR2, SYNJ1, SYS1, TACC2, TADA2B, TAF1,
TAF1L, TAF2, TAFA5, TAGLN2, TANC1, TAP1, TATDN1, TBC1D1, TBC1D14, TBC1D15, TBC1D20, TBC1D25, TBC1D7, TBC1D9, TBCD, TBL1X, TBL1Y, TBL2, TCN2, TEAD1, TEAD4, TEDC1, TEP1, TESK2, TET3,
TGFBR2, TGFBRAP1, TGOLN2, THOC7, THRAP3, THSD7A, TIAM1, TIAM2, TIGAR, TIMM29, TIMP2, TIPIN, TJP1, TLE1, TLN1, TMBIM4, TMED1, TMEM106C, TMEM127, TMEM131, TMEM134, TMEM164, TMEM170B, TMEM219, TMEM230,
TMEM258, TMEM35B, TMEM9, TMPPE, TMSB4X, TNFAIP1, TNKS, TNPO1, TNPO2, TNRC18, TNRC6B, TNRC6C, TNS3, TOB2, TOLLIP, TOM1, TOM1L2, TOMM20, TOMM22, TOPBP1, TOX4, TP53BP2, TPT1, TPT1P8, TPTEP2-CSNK1E,
TRAF3, TRAK2, TRAM2, TRAPPC10, TRAPPC11, TRAPPC8, TRIB3, TRIO, TRIP12, TRPC4AP, TRPM7, TRRAP, TSC1, TSC2, TSFM, TSTD2, TTF2, TTLL5, TTPAL, TUBGCP3, TUBGCP6, TULP4, TXLNA, TXNDC11, TXNDC17,
TXNIP, UBA1, UBA2, UBA52, UBAP2L, UBE3B, UBE3C, UBE4B, UBN1, UBQLN1, UBR1, UBR4, UBR5, UCK1, UFSP2, UGGT1, UGGT2, UGT1A6, UHMK1, ULK1, UNC119, UNC119B, UPF1, UPRT, URB2,
USF3, USP19, USP24, USP31, USP32, USP34, USP54, USP6, USP7, UTP20, UTP3, UTRN, UVRAG, VAMP5, VASH2, VCL, VDAC1, VIM, VIRMA, VKORC1, VPS11, VPS13B, VPS13C, VPS13D, VPS25,
VPS26A, VPS26B, VPS26C, VPS33A, VPS35, VPS37D, VPS50, VWA8, WASF2, WASHC2A, WASHC2C, WASHC3, WASHC5, WBP1L, WDFY3, WDHD1, WDR33, WDR47, WDR48, WDR6, WDR62, WDR7, WDR81, XPNPEP3, XPO5,
XPO7, XRCC6, XRN1, XRN2, YAF2, YY1AP1, ZBED4, ZBTB39, ZBTB40, ZC3H11A, ZC3H11B, ZC3H12C, ZC3H6, ZC3H7B, ZCCHC14, ZDHHC5, ZFAS1, ZFYVE16, ZFYVE19, ZFYVE26, ZHX3, ZNF106, ZNF142, ZNF236, ZNF280B,
ZNF282, ZNF407, ZNF507, ZNF526, ZNF608, ZNF609, ZNF646, ZNF664, ZNF687, ZNF791, ZNF827, ZRANB1, ZSCAN25, ZSWIM4, ZSWIM8, ZUP1, ZW10, ZYG11B, ZZEF1

Gene list: Genes Changed In 4-Deoxypyridoxine Treated STHdhQ111 Vs Control GSE129143
Study: GSE129143
